Organism: Homo sapiens
Source: CM4AI KOLF21J CRISPRi Gene Perturbation Atlas, Harmonizome

Up-regulated genes (233):
ABCA13, ABCA4, ACTR3C, ADAMTS10, ADAMTS9, ADCY4, ADGRD1, ADGRE3, AGAP6, ALDH1A2, ALLC, ANKRD13A, ANKRD22, AOC3, APOA2, APOC4, APOH, ARGFX, ASIC5, ATAD2, ATG4C, ATOH1, ATOH7, ATP5MC2, AWAT1,
AZIN2, BDKRB1, BOLA3, BTNL8, BZW1, C12orf42, C1orf87, C2orf78, C2orf80, C5orf22, C6orf58, C8orf90, C9, CALML5, CAMP, CASS4, CCDC163, CCDC38, CCDC70, CCNB3, CCR4, CCR6, CD33, CDAN1, CDNF,
CEACAM20, CERKL, CHLSN, CLEC4A, COL20A1, COX6B1, CPA6, CST11, CYP2C19, CYP2W1, DDX28, DEFA6, DESI2, DHH, DNAAF8, DRC7, DUSP9, DYDC1, EDN3, EFCAB12, EFCC1, ELOVL5, EPB42, ERCC3, EXOC6,
FAM135B, FCN3, FCRLB, FOXD1, FOXI3, FOXN1, FPR1, GDF5, GFRA1, GIP, GJA9, GJB3, GOLGA6A, GOLGA8N, GP6, GPT, GRAP2, GUCY2D, H1-5, HES7, HNF4A, HRG, HSPB9, IL36R, IL6,
INCA1, INSRR, IRX4, KCNA7, KHDC3L, KLHL1, KPNA3, KY, LBP, LIPH, LMX1B, LPA, LPAR4, LRRC63, LRRC74B, LTB4R2, LY6K, LYZ, MAEL, MAMLD1, MED26, MEOX1, MEOX2, MESP1, MGARP,
MGAT4D, MIER1, MISP, MMAB, MRGPRX2, MRPL47, MRPS6, MS4A15, MUC16, MYADML2, MYL10, MYL6, NELL1, NOD2, NXPH4, ODAD1, OR52A5, OR56A3, OR56B1, OR6B1, OR8D4, P2RX1, PAPOLB, PARP15, PCDHA11,
PCDHGA9, PCDHGB2, PCDHGB5, PDZD9, PGAP4, PHACTR3, PIWIL1, PLCZ1, PLEKHG7, POMC, PPEF2, PPIAL4H, PTGS2, RAB11FIP3, RASL12, RBBP8NL, RCSD1, REEP4, RGS4, RHOJ, RLN1, RPL3, RRM1, RSPH4A, SACK1G,
SBSN, SCIN, SDHB, SEC11A, SETD3, SFTPB, SIM1, SIRPG, SLC22A17, SLC52A2, SLC6A3, SMIM41, SOSTDC1, SPATA31H1, SPINK1, SPINK14, SPNS2, SRMS, SRP14, STAB1, SURF6, TAAR1, TAS2R1, TAS2R46, TBC1D26,
TEAD4, TEX48, TGM1, THEM5, TIMM13, TM4SF20, TMEM275, TMEM31, TMEM82, TMEM86A, TMTC3, TNFRSF4, TNN, TOMM20L, TPPP3, TPSD1, TRIB2, TSKS, TUBAL3, TYROBP, UNC45B, UPK3A, UVRAG, VCF2, VIPR1,
VXN, WDR18, XCL1, XKRX, ZBED8, ZFPM2, ZIC4, ZNF446

Silenced gene: RAB39A
